ZNF830
Homo sapiens, CM4AI KOLF21J CRISPRi Gene Perturbation Atlas, Harmonizome

Up-regulated genes (297):
DPP8 PI15 NBPF10 CHST2 EOLA2 CLUL1 SH3GL1 ZAR1 NKX3-1 FAM43B SLC25A20 RASD2 RIN2 MTSS1 FANK1 SIAH3 ICOSLG CMKLR1 ME3 DGKI RAB2A MYLK3 PCDHGC3 WASHC3 ESYT3
C5 SNAI1 PIK3R5 SYT16 STMND1 WFDC1 ANG LY6G5C ROBO3 LIG4 TUBB8 TREH AARD SCUBE1 DBNDD1 LIN37 DXO ZNF430 ZNF792 KCNE3 TNFRSF11B ARHGAP4 NWD2 SIT1 ARHGDIG
LOC124900192 DCLRE1A SPDYE12 PKP3 HMGCLL1 TMEM61 ABCG4 CRACR2A PROX1 KLHL17 CYB5R1 F10 RBBP8NL GET4 ASB2 PEAK3 MAP4K1 CDC42EP5 RNPEPL1 INKA1 ZNF415 KCNRG ENTPD2 MFAP4 MAK16
PSME3IP1 BTBD18 GNG3 VGLL3 SNCB SLC37A3 BMI1 CPZ NKIRAS1 MTNR1A SMOX ZNF256 PNO1 CSNK2A3 TYW2 SLITRK4 BTRC SLC5A12 PAPPA2 ADGRF3 BBS5 DHRS13 TWIST1 CYP2A13 CUX1
CCDC30 CRHR1 TMEM263 ZMYND12 TRIM32 HSPA2 CHST3 GSTM4 ABCB9 ZNF425 NICN1 PANK4 GAL3ST4 RAB27B CCNJL LRRC8E THAP3 RASL11A ZNF25 GINS2 TULP2 PSORS1C2 MYH2 FAM43A SAPCD1
JPH2 RHBDL1 IFT70A NGF GPR155 CCNI ZNF639 ATG9B ZNF510 GSG1L FZD9 KBTBD11 PSORS1C1 DLC1 HSD17B3 COL15A1 RFT1 STX7 GFY CXCR4 ZNF283 DTX4 YY2 INPP1 EHHADH
LOC112694756 KBTBD8 PLEKHG1 LGALS9 DYNLT2 BEGAIN AOAH GRB10 TPM2 CFB CFAP92 INHBE ZNF605 AQP7 LMO2 RRP7A GABRR1 TCF7L1 GLDN HGS SHANK1 STARD5 MYMX DNAJC22 LTB
PHF2 KCNK2 ABHD14B LIX1L ANGPT4 C10orf143 USP27X SRSF11 TMPRSS4 CXXC5 CHADL ERMAP GGACT EFHC2 ZNF563 DHFR2 IKZF1 GREM2 BTG2 FBXO24 SLA2 EDN3 LOXHD1 A1CF TAC1
SULT1A2 GYPE SPATA20 ZNF816 PCDHA6 DEUP1 CHST1 C1orf202 SPDYE16 RPS6KA4 EFNA1 CYP26A1 ZNF284 ELAVL3 CFAP47 CFAP221 EPO LDLRAD4 CFAP57 TMEM130 GPR162 ZNF764 SPEF1 CEBPA SLCO1C1
SLC2A9 PCDH20 ANKRD7 NDNF RASD1 NPR2 NDUFB1 TMPRSS11D MITF RGL3 RELT TNXB CPSF7 CCDC39 C1QTNF7 RASL10B COX7A1 OTOG SLC13A5 RUBCNL GABBR2 TSPAN32 CACTIN JAKMIP1 C4orf33
TXNDC17 MAP3K21 DDX27 SAMD14 TMEM176B ARFRP1 ZNF644 CEP63 BARX2 WDR91 SALL2 PLA2G4C FAM133A UAP1L1 COL10A1 SLC12A4 AQP4 LPIN3 AIFM3 ZNF319 ZNF419 ABCB4 AMN PTGR3 PHF11
C11orf71 ARVCF NHERF2 SRP68 PMFBP1 UQCR10 CRIPTO TMPRSS11A ADORA2A ZSCAN16 BTNL9 TMEM150B ARHGEF39 KLK8 IL16 C2orf78 STX12 C10orf90 HAPLN1 GPR12 PRLR CCDC159
